Set: Lovastatin
Species: Homo sapiens
Database: Enrichr library LINCS L1000 Chem Pert Consensus Sigs
Set type: genes differentially expressed after treatment with a drug or compound
Resource: https://maayanlab.cloud/sigcom-lincs/#/Download

Up-regulated or higher (244):
ACAA2, ACAT2, ACSL1, ADCY1, ADGRG2, AHNAK, AHNAK2, AKR1C1, AKR1C2, ALDH3A1, ALOX15B, ANPEP, AQP3, ARG2, ARHGAP17, ARHGEF2, ARID1A, ASPM, ATP8A1, AURKB, AUTS2, BASP1, BAZ2A, BCL2L2, BEX1,
CA12, CAPG, CBX5, CCDC92, CCL4, CCNA2, CCNB2, CCNF, CCNG2, CCNI, CD99, CDC20, CDC25B, CDK14, CDK19, CDKN3, CEACAM5, CEACAM6, CENPE, CEP55, CFD, CHAC1, CIT, CITED2, CLIC3,
CRABP2, CTDSPL, CXCL12, CYP1B1, CYP51A1, DBI, DDAH2, DDIT4, DDX17, DHCR24, DHCR7, DLGAP5, DLK1, DNAJB1, DNAJB2, DPYSL2, DSG3, DUSP1, EBP, EGLN2, EIF1AY, EMP2, ENG, ERG28, ESPL1,
ESYT1, FASN, FDFT1, FDPS, FHOD1, FKBP1B, FOSB, FOXD1, FOXM1, FOXO4, FTH1, FZD2, G6PD, GABRE, GNAS, GRAMD1B, GTSE1, HMG20B, HMGB2, HMGB3, HMGCR, HMGCS1, HMGN3, HMOX1, HNRNPA2B1,
HOMER3, HOXC10, HOXC6, HSPA1A, HSPA6, HSPA8, HSPH1, ICMT, ID1, ID2, IDH1, IDI1, IER5, IGFBP5, IGSF3, INSIG1, ITGA5, JADE2, JUN, JUND, JUP, KAT6B, KDM5D, KEAP1, KIF11,
KIF1B, KIF20A, KLF2, KRT15, KRT19, LASP1, LBR, LDB2, LSS, MAFB, MAGEA3, MALL, MALT1, MAT2A, MAZ, MELK, MEST, MID1IP1, MINK1, MKNK2, MLLT11, MSMO1, NCOA6, NEFM, NEK2,
NETO2, NFIL3, NHERF1, NOTCH3, NQO1, NR2F1, NRN1, NSDHL, NUPR1, NUSAP1, OGT, OLFML3, PAN2, PBX1, PCBP2, PCDH8, PCLAF, PDE2A, PEG10, PENK, PER1, PGD, PKM, PLCB3, PLCXD1,
PLK1, PLXNB2, PNISR, PPL, PRC1, PRKCB, PSRC1, PTPN13, PTTG1, QPRT, RAB5B, RABEP2, RACGAP1, RALB, REEP1, RGS1, RHOB, RPS4Y1, RSRP1, RTN3, RXRA, S100A14, S100P, SAP30, SCD,
SERPINB2, SERPINB3, SLC2A3, SLC35A1, SLC35E2B, SLC7A7, SLC7A8, SMC4, SOX11, SPAG5, SQLE, SREBF2, STAT6, STMN1, TBC1D16, TBL1X, TBL1XR1, TCF7L1, TKT, TMEM100, TMSB15A, TMT1A, TNNT1, TNS2, TOP2A,
TP53I3, TPBG, TPX2, TSC22D3, UBE2S, UCHL1, ULK1, VAMP1, VAT1, WASF2, WDTC1, WIPF2, XYLT1, YWHAQ, ZFP36, ZMIZ1, ZMYM3, ZNF185, ZNF638

Down-regulated or lower (247):
A2M, ABCE1, ACOT9, ACTN1, ADORA2B, AGPAT5, AGT, AKAP1, AKIRIN1, ALDH18A1, ALDH5A1, APOC2, ARG1, ARL1, ASPN, ATP6V1G1, BAG2, BAG5, BCAT1, BCL10, BHLHE41, BIRC2, BIRC3, BRIX1, BTG3,
BYSL, C3, CCDC47, CCL2, CCL20, CCN1, CCN2, CCND1, CCNH, CD59, CD74, CD93, CEBPD, CFI, CHI3L1, CHIC2, CHPT1, COL11A1, COQ10B, CP, CSRP2, CTPS1, CTSO, CTSS, CXADR,
CXCL10, CXCL13, CXCL14, CXCL2, CXCL3, CXCL8, CYBB, CYCS, DDX21, DDX47, DIMT1, DKC1, DPH2, DUSP14, DUSP6, EEF1E1, EGR3, EIF2S3, EIF3J, EIF5A, ENC1, EOGT, ERGIC2, ESR1, EXOSC5,
F2RL1, FASTKD5, FERMT1, FHL2, FICD, FJX1, FNDC3B, FNTA, FOSL1, FUCA1, GBP1, GEM, GMPR, GNL2, GNL3, GOLT1B, GPM6B, GRPEL1, GSPT2, GTF2B, GTPBP4, GUCY1A1, HBEGF, HERC5, HLA-DQA1,
HOMER1, IFI27, IFI44, IFI44L, IFI6, IFIT1, IFIT3, IFIT5, IFITM1, IFITM2, IFITM3, IGF1, IL13RA2, IL1RAP, IL32, IL6ST, IL7R, IMP4, IMPA1, INHBA, IRF7, ISCA1, ISG15, ISG20L2, ITGAV,
KRT20, KRT23, LAMC2, LIF, LIMS1, LRRC59, LTF, MAD2L1BP, MAFF, MAK16, MECOM, METRN, MICAL2, MMP7, MRPL17, MRPL39, MRPL42, MRTO4, MTPAP, MX1, MX2, MYC, NAA15, NAT1, NEDD9,
NFE2L3, NIP7, NME1, NOLC1, NOP14, NOP16, NOP2, NUFIP1, NXT1, OAS2, OAS3, OASL, OGFOD1, OLFM4, ORM1, PAK1IP1, PALLD, PDLIM3, PDSS1, PHLDA2, PLAT, PNO1, POLE3, POLR1C, POP7,
PPA1, PRMT1, PRNP, PRPF4, PTRH2, PUM3, PUS7, RAI14, RCAN1, RELB, RIOK3, RPP38, RPP40, RRP15, RRS1, RSAD2, RSL1D1, S100A2, SAMD4A, SAT1, SCUBE2, SDC2, SEH1L, SERPINA3, SERPINE1,
SFRP4, SINHCAF, SLC25A32, SLC26A2, SLC39A14, SMAD3, SMC5, SNAPC1, SPARC, SPARCL1, SPINK1, SPON1, SRM, SRPRB, STK38L, STOM, SULF1, TFB2M, TGFB2, THBS1, TIGAR, TIMM17A, TLR4, TMOD1, TNFRSF10B,
TNFRSF12A, TWNK, TXNDC9, TYRP1, UBA2, UBE2G2, UFM1, URB2, UTP14A, UTP25, UTP3, VCAM1, VNN1, WDR3, WDR43, XPO7, YRDC, YTHDF1, ZNF468, ZNF593, ZNF91, ZNHIT6
